Organism: Homo sapiens
Source: Harmonizome dataset NIBR DRUG-seq U2OS MoA Box Gene Expression Profiles
Set type: drug perturbation
Association: gene-drug perturbation associations by differential expression of gene following drug perturbation
Measurement: gene expression by RNA-seq

Increased expression (244):
RPLP1, RPS29, RPS21, RPS19, RPL38, MTLN, RPL18A, RPS27, RPLP2, MZT2B, COX8A, C19orf33, MT1E, RPS18, RPL35, RPL41, ROMO1, TMA7, RPL18, S100A2, RPL37, RPL35A, RPS10, CISD3, UQCR10,
RPL36, TIMM17B, MRPL13, LAMTOR1, FAU, COX6A1, RPL27, RPS26, GUK1, S100A6, RPL13A, ATOX1, TMEM258, OST4, RPS15, COX5B, COX6B1, NAA38, RPL28, UQCR11, RPL31, NF2, ELOB, LAGE3, FKBP2,
UQCC2, LGALS1, PHPT1, MRPL41, RPL34, MDH2, NDUFA9, BCL2L12, TMEM9, UBB, ZNHIT1, SSNA1, PSME2, UBC, DMAC1, CCNI, NDUFA3, RPS9, TFDP1, MCRIP1, GADD45GIP1, BLVRB, RPS5, SF3B5, NDUFS7,
NDUFB10, SCAND1, LAMTOR4, NDUFA13, UBA52, COX7A2, RPLP0, BCL7C, TMEM109, POLR2F, OAZ1, HMGA1, TOMM5, S100A9, MZT2A, MRPL14, GSTP1, ATP5MF, IER3IP1, PRDX5, RPL8, TMSB10, NDUFAF8, ATP5MG, MICOS13,
NDUFA11, SELENOW, NDUFB9, NDUFB7, TSTD1, BOLA2B, GPX4, HDGF, TIMM13, DRAP1, NME1-NME2, POLR2J, POLR2L, NHP2, CENPX, MEA1, SSR4, NDUFC2, FTL, HSD17B10, RPL15, TIMM10, FIS1, POLR2E, NDUFA2,
PSMB6, CIB1, RPS11, AP1M2, DTYMK, TALDO1, SERF2, ISOC2, RPL37A, TMEM256, S100A10, RPS25, C12orf57, RPL39, POLR2I, VPS28, SHISA5, C19orf81, DPM3, MRPL36, MT2A, ATP5F1E, FES, SNRPD2, SELENOM,
NDUFV1, MGST2, RSL24D1, DGCR6L, SPANXB1, IFITM3, ERGIC3, TSPO, KRT17, COMMD4, CIAO2B, MRPL40, ATP5MC2, PFDN5, TAF10, PSMC3, ASL, KRT18, RPS7, TBCB, TNNI3, SNRPB, UQCC3, RPS17, MRPL52,
FAHD2B, LOC112694756, LSM7, RPL19, SNX8, CCDC85B, HCFC1R1, SMDT1, RNASEH2C, ZNRD2, BLOC1S1, EFEMP2, NAXE, STK11IP, UBL5, TIMP1, SEM1, MDH1, METRN, TUFM, HSPA8, LARP6, SYNGR1, BOK, RPS19BP1,
PAGE2B, YIF1A, MVP, NDUFB11, RPL29, GNG5, MRPL51, CHURC1-FNTB, VEGFB, RNF181, SNF8, IRF3, ECI1, RHBDD3, DDX39A, SDSL, NDUFA7, TMEM205, POLD2, NDUFC1, UQCRQ, NENF, DDTL, POLR2G, RABAC1,
PLEKHJ1, DNPH1, CCDC167, TLE5, S100A13, RPL7A, NME1, COX4I1, MFSD2B, SNU13, TNFRSF12A, ATP5F1A, PNKD, PSMC5, ATRAID, MYDGF, GSDMD, UPP1, SCO2

Decreased expression (127):
NFKBIA, RPL11, LRRC37B, RXYLT1, RBPJ, RPS14, UBAP2, TOR1B, MYL6, SPG21, SAV1, ALDH9A1, CERS6, IFNGR1, HRNR, TARDBP, ZSCAN29, FRMD5, CMTM3, SF3B6, GFM2, WTAP, RNF11, FHL2, DNAJC11,
EI24, KIF5B, RCN1, INTS4, MCM3, ZNF740, DCAF7, CNN2, DAND5, ESYT1, STYXL1, LDHB, KRT81, GOLGA4, GID8, USP21, PALLD, CKAP4, PKM, RBFOX2, FAM241B, PPDPF, CKAP5, BRF2, COL1A1,
CDC20, NMT2, PMEPA1, JDP2, BMP4, MAGEA1, VAPA, MAGED1, ATP6V0C, HUWE1, PDIA6, PTTG1IP, RRM2, TPM1, HNRNPA2B1, CTSB, RNPS1, ACTN1, FLII, DNMT1, PCBP1, FOXD1, DDB2, DDX56, NDN,
NUTF2, SEPTIN11, CALD1, PPP1R26, WWC2, EIF3L, PABPC4, ANLN, ZNF395, ATP6AP1, KPNB1, ERCC3, FAM168B, GTF2IRD1, OS9, FSTL1, YBX3, LAPTM4B, CTNNA1, MAGEA4, HDAC5, MRGBP, YWHAZ, C1orf216, PGM1,
PPM1G, COTL1, ACO1, MEPCE, ARFGAP1, FEN1, SPARC, GNPTAB, HNRNPAB, RHNO1, PRAME, AFG3L2, RAB5IF, CDKN3, LPIN1, NMRK1, ARID1A, PRPF38A, TLN1, TPGS2, NONO, MCAM, BTG2, NUP62, POLR1A,
EIF3B, PGK1

Gene list: CB-12-HC20_0.1uM
Dose=0.1uM, Palmidrol, Cannabinoid CB2 Agonists targeting CNR2, GPR55 (Novartis, 4671)
Link: https://pubchem.ncbi.nlm.nih.gov/compound/4671
